# KDR knockdown 96h HA1E

Organism: Homo sapiens
Source: Enrichr library L1000 Kinase and GPCR Perturbations
Set type: genes differentially expressed after knockdown, knockout, mutation or overexpression of the named gene
Resource: https://clue.io/

Up-regulated or higher (300):
P2RY4, GOLGA2P5, NR5A1, ARNT, CADM4, FBXO22, L3MBTL1, ZNF227, PDX1, ESS2, EXTL1, ELSPBP1, TOPORS, SLCO1A2, LOC100131510, NPFF, ALOX15, USP36, ELP6, KLHL28, ZC2HC1C, TCAF1, MAGED2, CCT8L2, HTR1A,
SLC12A4, RGS6, H1-6, CDKL3, ZNF224, LFNG, ITPR1, ZNF460, KRT19P2, MAU2, MAP3K7, OR11A1, USP29, ADARB1, FBXW10B, ZNF771, DUOX1, TLL2, COL13A1, FUBP3, SNAPC3, CMKLR2, AGAP2, RGP1, RAB28,
LOC400084, FLJ20712, DMWD, TAOK2, KIAA1654, ADO, ADRA1A, HGC6.3, CELA2B, FRMD4B, PRLH, NOL10, CDH19, CYP2U1, TRMT2A, AGGF1, LRRN2, ADAMTSL2, CRYGB, CNIH1, GRIA3, MCPH1, OR7C1, SRI, PARP16,
BCAN, B9D2, DRICH1, FLJ13224, LOC730227, SLC49A3, PAX4, ATXN3, PYGO1, XPNPEP1, RERE, JAK3, CYRIB, S1PR2, P2RX2, IRGQ, YY1, CYSLTR1, AVPR1A, CATSPERG, TP73, GPR135, ELOC, IFT56, XCR1,
TSKS, ZNF75D, OR2F2, OMP, RAP1B, CDON, SMG7-AS1, BAZ2B, PDGFB, RPL7, LCAT, KCND1, LCOR, KDM5A, MAP2K7, AMOT, CHIA, MASP2, SPATA31F2P, BAG5, VPS53, ZNF471, LCP1, VN1R1, MLXIPL,
SRSF11, KCNK13, SIT1, FETUB, CCDC51, PPARA, POU2F2, ST3GAL6, PRKACA, MPIG6B, CSTA, BRD7P3, GP5, ZBTB1, GARNL3, GRTP1, IFNA2, DOCK3, SERPINI2, ADAMTS7, KLHL29, SSTR4, H4C7, ACO1, OR3A2,
PFN1, CHRNA4, RRN3P1, CRHR1, SCN10A, PMFBP1, TRAF3, EZR, LINC03124, TNR, TRIM23, GPR31, RAP1GAP, TAF9B, BTN2A3P, GPX5, KHDC4, SEMA7A, GIPR, SPG21, CRX, H2BC15, IRS4, MCF2, FSTL4,
CAMK1, SLC6A11, ERC2-IT1, C13ORF41, RBM17, KLHL20, RLBP1, PAX3, NCKIPSD, TMEM74B, FAM106A, SIGLEC8, DKKL1, LTB4R2, GPR45, YY2, GRIN1, LDLRAD4, HMGA2, ASTN1, EVI5, CCDC40, KPNA1, IL22, ALX3,
HECTD4, KSR1, ZNF343, ASTE1, ADAM7, NTSR2, NIPAL3, GRK1, TOR4A, CCR8, MAP4K5, RGS12, BBC3, OPN1SW, NKX3-2, NOX3, ETFA, APC2, POU3F1, TMF1, TREM1, SERP1, ZPR1P1, HS3ST1, HOXA4,
CHRNB2, YIPF6, CHRNA6, RBM3, NTF3, ZFP2, PTPN12, LLPH, TTI2, ZXDB, NPFFR1, HAPLN2, FSCN2, GNAI1, GON4L, PCDHA2, BRF1, LOC257152, DUSP21, CXCL2, EPB41L5, HS3ST2, FOXD2, CLOCK, EEA1,
ATXN2L, KIR2DL4, ABCD4, PAPOLB, STIL, MRPL19, EFCC1, ZNF222, TRAF2, PDCD1, GALK1, IZUMO4, SLC2A4, AMELX, SSUH2, SYNJ2, KIAA0509, CDKN2D, CUL3, CDKL5, LRIF1, KDSR, H2BC11, GPR32, AGRP,
CCDC15, OPRD1, MOS, NXF2, ZC4H2, SLC26A1, PITPNM3, ALDOC, PARK7, APC, TTLL5, PDZD7, GH2, SLC6A2, HOOK2, EDA, PIK3R4, WASL, CACNA1G, PDIA2, LOC729164, PHF8, PCDHA10, KIAA0894, LINC01711

Down-regulated or lower (300):
AARSD1, ABCC10, ABCD1, ADAM9, AFAP1, ALDOAP2, ALG12, ALOX5, AMBN, AMBRA1, AMELY, ANAPC1, AP4S1, AP5Z1, AQP6, ARHGAP1, ART4, ASL, ATG2A, ATPAF2, AZGP1P1, B4GALNT1, BABAM2, BACH1, BAIAP2,
BCL2L2, BID, BLTP3B, BRAF, BRME1, C12orf43, CACNB1, CACTIN, CASR, CCNE2, CDK10, CDKN2A-AS1, CELSR3, CFAP44, CHCHD3, CHERP, CHMP1A, CILP, CLIC4, CLN6, CNGB3, COA7, CPLX2, CRELD1, CSRP1,
CTDSPL, CYP7B1, CZIB, DCAF15, DELE1, DHRS12, DHX35, DIO1, DKFZP434A062, DNAJA3, DNAJC11, DNAJC22, DNM2, DOLPP1, DPH2, DPP3, DRD2, DRG2, DST, DUS4L, DUSP3, DYNC1LI1, EEF2KMT, EFCAB14, ELOVL1,
EMC1, ERAL1, ERN1, EXOC3, EYA3, F2RL3, FAM86B1, FAM86C1P, FARS2, FASTKD4, FOLH1B, FOXE3, FRS3, FZR1, GABRA4, GABRR2, GNA14, GNRH2, GOSR2, GPATCH3, GPR12, GPR21, GTF2A2, H2AP, HAL,
HDAC11, HGH1, HJURP, HLA-DQA1, HOXC11, HRH3, HROB, HTR4, HUNK, IDUA, IFT122, IGH, IGHG1, IL3, IL5RA, INO80B, IPO4, KALRN, KCNB2, KDM4A, KDM8, KIF15, KLF17P1, L2HGDH, LARGE1,
LGALS13, LIG3, LIMS3, LMNA, LOC100128640, LOC389906, LPCAT3, LRFN4, LRRFIP2, LRTM1, LSM14B, LYRM9, MAL, MAP1A, MAPK7, MC1R, MCM3AP, MED16, MED8, MICU1, MIER2, MIIP, MIS18A, MLLT10, MOGS,
MPV17, MRM1, MRPL11, MSX2, MTNR1A, MUS81, MVK, MYBL2, MYC, MYF5, MYH14, MYL9, NAA60, NAGA, NAGLU, NCAPH2, NCLN, NCS1, NDUFS3, NEDD4L, NEK2, NGDN, NHEJ1, NKIRAS2, NMT1,
NOC4L, NOL12, NUDCD3, NUP153, NUP155, NUP205, OBP2A, ONECUT1, OTUD7B, P2RX6, PAK4, PALB2, PATZ1, PBOV1, PCIF1, PDE6G, PELP1, PFKFB4, PGLYRP4, PI4K2A, PKD2L1, PLA2G2E, PLAC4, PLK4, PLPPR3,
POLRMT, PPIH, PRKAR1B, PRORP, PRR34, PRR5, PSEN2, PSG1, PSMB5, PSMD11, PTPN21, PYGL, RAB11FIP3, RAB3D, RAB3IL1, RASSF8, RBBP9, RCC1L, RHBDD3, RHO, RHPN1-AS1, RNF185, RNF216, RNF31, RNF5,
RORC, RPL7A, RPUSD2, RRAGC, SARDH, SCAND2P, SCIN, SCN5A, SCUBE3, SEL1L, SEMA3B, SEMA6C, SETD4, SETDB1, SGK2, SIRT6, SLC14A2, SLC15A1, SLC19A1, SLC22A13, SLC25A22, SLC25A30, SLC29A2, SLC35B1, SLC37A4,
SLC39A1, SLC61A1, SMYD5, SNRPC, SP2, SPDEF, SREBF2, SRF, SSTR1, ST7L, STXBP2, SUPT4H1, SYCP1, TACR3, TAF6L, TBL2, TBX6, TEDAR, TELO2, TEX41, THAP3, THOC5, THTPA, TM9SF1, TMEM43,
TMEM53, TOMM40, TOP6BL, TRAM1, TSPAN9, TSSK2, TTC31, TUB, TUBGCP2, UBIAD1, USP39, VCPIP1, VPS39, VPS45, VPS52, WDR74, WNT8B, YBX3, ZBTB22, ZC3H3, ZFPL1, ZNF133, ZNF35, ZSCAN2, ZSWIM8
